K562 XAV-939 10NM 24H
Homo sapiens, Enrichr library Sciplex Drug Perturbation Signatures 2025

Set type: genes differentially expressed after treatment with a drug or compound
Resource: https://jaspar.elixir.no/

Up-regulated or higher (498):
SRPK1, MAP3K2, MORC3, ATP1B3, PPP1R9B, PAXBP1, NHSL3, ARID3A, OSBPL5, SNX29, TBCA, SPAG9, CBFB, NRDC, COLGALT1, RPL37A, BTF3L4, NKTR, PMM2, MDN1, AIG1, LRP12, PWWP2A, H2AC6, SNX6,
LRRC40, PPP6C, NASP, FBXO22, RALGAPA1, MAP4K4, CLASP2, TMOD3, ATP1A4, RLF, DLG5, XPO1, SUGP2, TMEM116, IQGAP2, SLC2A1, ALG8, RPS6KA3, UFD1, HBE1, SAFB2, TP53BP1, KDM4C, SMAD2, TTC3,
NUDT19, ZHX3, PRKDC, PLCB1, SIRAL1, ZNF638, ADAM17, SLC7A5, CREBBP, BNIP3L, EIF3B, AGPAT1, SLC29A2, CEP192, DNAJB14, CDC27, VPS13B, RBM4, TSC22D2, KNL1, TWSG1, CHD1, TOPBP1, RREB1, GNB1,
GABRG3, DPM1, ZNFX1, RERG, DLAT, PCM1, FNDC3B, ICE1, RAB10, MLEC, SRRM1, NFIB, FBXL20, DENND4A, TRIM28, ROCK2, NFE2L2, WIPI2, TFDP2, SSH2, DNAJC9, SHLD1, CAPNS1, NGLY1, XPOT,
ABL1, ANKRD28, RAP1A, ZDHHC17, ZNF609, MAP4K3, CCM2, ATM, AGO1, GNG5, MAN1A1, KMT2A, CDT1, LINS1, SNRPD2, FBXL17, ASH2L, LNPEP, FBXW8, BTBD9, MEF2A, G3BP1, DCP1A, RNF24, SMAD3,
SMC1A, SLC7A1, ZNF148, DOCK9, ADGRV1, SIPA1L3, MICU1, RPL32, IDI1, CEP250, NUBPL, OGA, LIMS1, TBC1D10B, RALGAPA2, SAMHD1, ATAD2, SEL1L3, ADAM10, RBBP4, OAZ1, INVS, MECR, MICALL2, MYO1F,
CANX, JARID2, SF3B2, ZNF207, MCM5, EZH1, FANCA, NSUN4, WDHD1, TMEM41B, RPS9, FAM184A, ADCY8, ANKS1A, UNK, CMTM6, LIN52, ATF7IP2, BTBD2, MCPH1, MYO9B, MCM3AP, SRP14, H4C8, IMMP2L,
SRSF10, TRA2A, CHKA, KIF15, NAT10, FAM222B, DNAH14, OSBPL8, VPS45, GOLPH3, SMG6, WDFY1, TGOLN2, TNPO3, SNX25, MCTP1, LOC112694756, SNX13, TRIM66, MAST2, RBM18, RERE, MMS22L, KHSRP, GRB10,
RPS6KA5, ELP2, GMPS, ATG12, ATG10, COX8A, ASCC3, FOXO3, ST3GAL3, ZNRF1, IFT52, HEATR1, POU6F2, ARHGAP11B, NPEPPS, CMIP, KIAA0319, RPS6, GALK2, EPHB4, CLNS1A, MOSMO, CPEB1, CTSB, GLG1,
PPME1, FOXRED2, HMGCS1, TCERG1, PLCL1, CORO1C, SEPTIN9, XRRA1, ACVR1, KDM3B, GOLM2, ALDH5A1, LDHA, ERMAP, NBEAL1, RHAG, NCALD, FKBP15, SRFBP1, RPL4, RUNX1, ZRANB3, CCDC18, WDR4, CCDC88A,
NT5C2, LUC7L, TMEM164, CUX1, MAD1L1, EPN2, CARD8, TMEM245, CMC4, RAB5A, SUPT16H, EXPH5, SLC10A7, USP25, BICRAL, REV1, SMCHD1, TNRC6B, CELF1, OGT, RIPOR3, ALDH1A2, PARD3B, RAD23B, ANAPC5,
ACAP2, CD47, PHF3, FAF1, USP42, KNTC1, VDAC1, MED13L, KIF13A, RPN1, SESN1, SREBF2, MKI67, NIPSNAP2, SPC24, FTSJ3, LCLAT1, KMT2E, HSPA5, SQSTM1, LUZP1, CLTCL1, FANCC, ADAMTSL4, EPC1,
SATB2, RAB3GAP2, GLRX3, HBA1, PRKAR2B, FUBP3, PRIM1, NECTIN2, PPP2R5C, SCFD1, EPB41, SLC35D2, JMJD1C, TGFBR3, PLOD3, FBXO11, KEL, FDPS, PRRC2C, F8, KIF21A, SCAF4, MSI2, MTR, ST8SIA6,
TOP3B, SPTBN1, TAF12, CD70, CYB5R4, ATL2, SLC25A13, MON2, CTDSPL2, CR1L, NAMPT, PRPF8, KIAA1328, PPP2R2D, KDM5A, IQCK, EP300, ZNF43, ATF5, EZH2, PHF21A, SLC25A12, CALR, LTBP1, GATAD2A,
HUWE1, FANCI, MARCHF6, EXOC4, TRPM7, GMCL1, AXIN1, OXSR1, NF1, CD151, TMEM161B, CFH, MSH3, DTD1, SMIM8, WSB1, CDK13, CHCHD3, MBOAT2, RFC3, POTEF, GABRE, TRIM56, RBM15, PPP4R3B,
MAPK1, PMEPA1, ZNF367, SUMF1, ITGB3BP, TCF25, ANKRD26, EXOC6, PTDSS2, SIL1, NBAS, ARHGAP24, NQO1, ADGRB3, TSLIG1, POLH, PFKFB4, FAM193B, MRPS18B, BIRC6, KAT6B, TLK2, MAP3K4, SPPL2A, NCAPG2,
GEN1, GSPT1, TRIM33, PRKACB, XKR3, UBE2D2, GNAQ, RTN3, NSD2, OLA1, STK40, NETO2, DMGDH, ATP2C1, SMC6, RAB11FIP1, SORBS1, CDC42BPA, EMSY, WDR13, AAK1, KIF2C, KATNBL1, UBE2E1, RALGAPB,
INTS9, MTMR1, RESF1, ABCB7, PSEN1, SLMAP, GAB2, BRWD1, PPM1E, PPP3CC, DYM, GBE1, TBCD, C1GALT1, DDX10, THRAP3, NMNAT1, KLHL20, PSMD1, TAF1, CLSTN1, DFFA, ZMPSTE24, MLLT10, P4HA1,
LRPPRC, DAG1, TBC1D5, PDIA3, FASTKD1, RTL10, TRPM3, PKN1, RB1CC1, EHBP1, LARS2, USP15, RAB11FIP3, ZC3H13, NOP14, KDM4B, TMEM41A, PPARGC1B, LONP1, HNRNPR, GCFC2, USP8, REV3L, PDSS2, RSRC1,
PELI1, AKAP9, UBR5, P4HB, WWOX, PIK3CB, H1-10, EPS15, UBE2B, NUDT5, POGZ, RPS6KC1, KIAA0319L, TFR2, WASHC4, THOC1, TYW1B, SLC5A3, NCOA6, CPEB3, ZNF398, GULP1, ERBIN

Down-regulated or lower (500):
ABCC4, ACACA, ACTN1, ACTN4, ACTR2, ADAMTS3, ADGRE2, AFF1, AFG2A, AGFG1, AGO3, AGPS, AHCYL2, AHNAK, AKAP8, ALG13, ANK1, ANKMY2, ANKRD11, ANP32B, ANTXR2, AP3B1, AP3D1, ARB2A, ARF4,
ARFGEF2, ARHGAP21, ARHGAP6, ARID4B, ARIH1, ARIH2, ARL15, ARRB1, ASAP1, ASCC1, ASPH, ASXL2, ATG7, ATP2A3, ATP2B1, ATP5F1B, ATP5MC2, ATP6V1E1, ATRX, BCL2L1, BCOR, BLM, BLTP1, BLTP2, BLVRB,
BRAF, BRAT1, BRK1, C2CD3, CAAP1, CAPZB, CASK, CASS4, CAVIN1, CBFA2T3, CCDC47, CCDC57, CD53, CD81, CDH12, CDK8, CENPC, CENPE, CEP85, CEP85L, CERT1, CFLAR, CHD4, CHST11, CKAP2,
CLIC4, CLINT1, CLIP2, CNKSR3, COA1, COMMD10, COPA, COXFA4, CRKL, CRLF3, CS, CSDE1, CSNK1D, CSNK2A2, CTBP2, CTNNA1, CTSL, CWF19L2, CYB5B, CYTH1, DAPK1, DCAF6, DDX46, DHDDS, DIAPH1,
DIAPH3, DNAJC1, DNAJC3, DNAJC7, DNASE2, DNM2, DNMT3B, DNPEP, DST, EEF1D, EEF2, EEF2K, EFCAB14, EIF2A, EIF2AK3, EIF2S2, EIF3H, EIF5B, ELF2, ELL2, EMC1, EML4, ENO1, ENOX2, ENPP3,
ERCC2, ESCO1, ESRRB, ESYT2, EXOC2, EYA3, FAF2, FAM117B, FAM13B, FAM168A, FARS2, FBXL18, FBXO42, FBXW11, FBXW7, FDFT1, FERMT3, FKBP5, FNDC3A, FOSL1, FRYL, FUBP1, GABPB1, GANAB, GATA2,
GATAD2B, GGA2, GGNBP2, GNPDA1, GOLGA2, GOLGA8A, GOLT1A, GOT2, GPATCH8, GPBP1L1, GPCPD1, GPHN, GSTO1, GYPE, H2BC15, HADHA, HBG2, HBS1L, HECTD1, HELQ, HERC1, HERC2, HLA-E, HLCS, HMGCL,
HMGN1, HMMR, HNRNPA2B1, HOOK3, HPCAL1, HPS1, HPS5, HS2ST1, HSP90AA1, HSP90AB1, HSP90B1, HSPA9, HSPD1, IGF2BP3, INO80, IQCB1, IQGAP1, ITFG1, JAK1, JAK2, JPT1, JUP, KCNQ5, KDM2B, KHDRBS1,
KIF20B, KMT2C, KPNA3, KRT8, LARP1, LATS1, LBR, LDHB, LIN54, LONP2, LPGAT1, LPIN1, LRBA, LRPAP1, LRRC69, LSM2, LYN, MAP3K7, MAP7D3, MAPK8, MARCHF3, MAST4, MAVS, MAZ, MBD4,
MCAM, MDM4, MEA1, MGA, MGAT5, MIB1, MOB3A, MOB3B, MOV10, MROH1, MRPL13, MRPS25, MRRF, MSMO1, MTFR1, MTHFD1L, MTMR3, MTOR, MTREX, MTRFR, MUSK, MYH10, MYL12A, MYO19, MYO1D,
NAP1L4, NCAM2, NCAPD2, NCKAP1, NCOA7, NCOR2, NEBL, NFATC3, NFE2, NFX1, NFYC, NIN, NLK, NMT1, NMU, NPM1, NPR2, NR3C1, NRF1, NRIP1, NUBP2, NUFIP2, NUMA1, NUMB, NUP155,
NUP160, OGDH, OGFOD1, ORAI2, ORC5, OSBPL3, P2RX1, PA2G4, PABPC1, PACS1, PACSIN2, PAFAH1B1, PAK1IP1, PARK7, PARVB, PCED1B, PCSK7, PCYT1A, PDCD11, PDE4A, PHACTR2, PHACTR4, PHTF1, PHTF2, PITPNA,
PITRM1, PITX1, PKM, PLD3, PLEC, PLEKHA8, PLEKHB2, PNPT1, POLR1A, POM121C, PPIB, PPM1G, PPP2CB, PPP2R3C, PRAME, PRKAR2A, PRKCA, PRKCB, PRKCSH, PROC, PRPF40A, PRRC2B, PSMD13, PSMD14, PTGER3,
PTK2, PTP4A2, PTPN7, PTPRA, PTPRC, PWP1, RAB7A, RABEP2, RABGAP1L, RBM14-RBM4, RC3H1, RCC1, RCOR1, RELN, RFX2, RHOH, RHOT1, RIOK3, ROBO2, ROCK1, RORA, RPL11, RPL27A, RPL37, RPL7A,
RPLP1, RPS11, RPS13, RPS15, RPS19, RPS29, RPS3, RPS7, RRM1, RSF1, RTN4, RUBCN, SAMD4A, SAMSN1, SBNO1, SCARB1, SCD, SCFD2, SDHA, SEC24B, SEC31A, SECISBP2L, SEMA4B, SENP6, SERBP1,
SERP1, SETD5, SETX, SF3A3, SFTPA2, SHPRH, SHTN1, SIK3, SIPA1L1, SLA2, SLC25A42, SLC2A3, SLC35B4, SLC38A1, SLC39A6, SLC43A3, SLC6A6, SLCO2B1, SLIRP, SMARCA2, SMARCA4, SMARCC1, SMIM44, SND1, SOX5,
SOX6, SPG11, SPTLC2, SPTY2D1, SRGN, SRP72, SS18, SSRP1, ST6GAL1, STAG2, STAU1, STEAP1B, STON2, STXBP5, SUSD1, SYNCRIP, TACC3, TAF8, TAOK1, TASOR2, TBC1D8, TBCK, TBL1XR1, TCAIM, TEC,
TERF2, TET3, TGFB1, THRB, TIMP1, TLE5, TMBIM6, TMEM135, TNKS2, TNPO1, TNPO2, TNRC18, TOR1AIP2, TPR, TPST2, TPX2, TRAPPC10, TTC17, TTC28, TTC7A, TTC7B, TUBA1B, TUFM, TULP4, U2SURP,
UBA6, UBAC1, UBE2D3, UBE2E3, UBE2K, UBR1, UBR2, UGDH, UGGT2, UHRF1, UPF3B, USP1, USP3, USP32, USP7, VAC14, VASP, VCL, VDAC2, VEZT, VIRMA, VKORC1L1, VMP1, VOPP1, VPS72,
VTA1, VTI1A, VWDE, WAC, WBP1L, WDR1, WDR26, XPO7, XPR1, YES1, YIF1B, YWHAG, YY1, ZBTB43, ZC3H4, ZDHHC3, ZKSCAN1, ZMYM4, ZMYND8, ZNF280B, ZNF326, ZNF407, ZNF496, ZNF714, ZNF83
